Organism: Homo sapiens
Source: Harmonizome dataset LINCS L1000 CMAP CRISPR Knockout Consensus Signatures
Set type: gene perturbation
Association: gene-gene associations by differential expression of gene A following perturbation of gene B
Measurement: gene expression by L1000 assay

Increased expression (250):
CSRP3, SPRED2, SELENOP, SUB1, POLE2, XPO7, STAT3, TFPI, HNMT, SERPINA3, DMD, SLC16A1, HOPX, KIF20A, TSPAN7, SNX7, OLFM1, CCNA2, GSTA4, TMEM100, RPRD1A, RHOA, FABP7, ANOS1, SPARCL1,
SIRT3, IMPA2, SNX10, FGFR3, INSIG1, EXOC5, ALDH1A2, SRSF1, MYBPC1, PBK, PRDX2, CD99, DCK, EPAS1, A2M, CA2, TSPAN6, TAF9B, NUDT21, TMT1A, CANX, RCN2, ASF1A, ID3, PTK2,
PDE4B, LMO2, ATAD2, PTPRZ1, GPC3, COMMD10, MSX1, CDC42, CP, SLC22A4, HACD3, TMEM14A, FABP5, PRKD3, RNF14, P2RY14, KIFAP3, CNOT8, NEK7, PSMD10, PLCB1, CHN1, EML4, PCLAF, SLC2A5,
AKAP7, DLGAP5, CEBPA, LDB2, ARPC5, ASH2L, SDC2, ANP32E, ATG5, ID1, TNFSF10, TPGS2, ENPP2, NIPSNAP2, TFDP1, SRP72, ERLIN2, UQCRC2, NXT2, CNN3, MSH2, TMEM38B, PRMT1, SPON1, SET,
MPZL2, SUMO3, SEPHS1, VAMP5, ZNF226, SCAMP1, TMEM135, NR2F1, RPS5, FXYD6, NID1, SLC1A3, STK17A, PGM1, ASCL1, IL17RB, B3GNT1, CPE, THAP12, CKS1B, BCL6, RBMX, PDZD2, PAK1, EXTL2,
DPYD, RPS4Y1, LAMA4, NUSAP1, PEX2, SPARC, NTS, PBX1, GSTA1, DHRS3, SELL, CETN2, NCAPD3, OIP5, RAD51AP1, TMX1, TRMT5, NDP, DAZAP2, CD164, ME2, HADHA, ID2, AK4, RMI1,
NREP, GEMIN2, PAICS, DEPDC1, CDK1, COPS4, AQP4, MAD2L1, ORM1, NES, CCL14, GGH, RBM3, MCM6, CLNS1A, GLUL, SPRY1, DOK5, SPC25, MAGEA3, MECOM, HEY1, SERPINB9, DPY19L4, GIMAP5,
FZD6, MOCS2, CHRDL1, HPGD, ITIH2, BIRC5, NDN, SMC2, ACP6, STMN1, PTN, RAD54B, NPM3, YEATS4, RPA3, MDFIC, LANCL1, GBP1, DLAT, RBBP4, CCK, NUCKS1, ITGA6, NNT, PSAT1,
APLP2, CRYZL1, SRP9, CFI, TLR4, MAT2B, TMEM230, SCRG1, PKIA, IPO5, USP34, APEX1, KIF18A, ANKS1B, IQGAP2, CDKN3, CAAP1, FAM3C, RDX, DNAJA3, TYMS, BEX1, TMEM267, GET1, AMPH,
NR1H3, NDUFB6, BAALC, ILF2, ASPM, CD200, NUP37, PGAP1, LCP2, ZMYND11, HSPA13, CHI3L2, MEX3D, SLIT2, SMCO4, GIMAP4, PEA15, IFI16, AQP1, TUBB2A, GNAQ, EDEM3, CXCL10, VBP1, ASF1B

Decreased expression (247):
HSPA1A, LCN2, MAP7, PLAAT3, CHAC1, TFPI2, ECM1, GREM1, IFI6, HMOX1, IPO13, GPRC5A, IER5, RRAGD, GADD45A, CXCL8, CXCL1, AMIGO2, CTSD, TFF1, PDZK1IP1, PAN2, CST1, RRS1, METRN,
CRYAB, HTRA1, AMOTL2, MBL2, CDKN1A, HSPA6, SLC38A1, NVL, ATP6V1D, PTK2B, CRISP3, MYO6, MMP1, CTSA, MVP, PLK2, HSPA2, PIEZO1, TXLNA, TUFT1, ZDHHC11, ASS1, TPSAB1, S100A8, QPCT,
CTBP2, GPNMB, CLTB, DEGS1, MLPH, DNAJC12, RND3, PCDH9, CXCL3, NPIPB3, JMJD6, KIAA0930, TCN1, STK38, TIMM22, QSOX1, IRF7, AP5Z1, MINK1, INHBA, BIK, CCND3, ARPC4, DNAJB1, S100A9,
COMP, AREG, SGK1, TSPO, DNAJB2, SERPINB2, COPG1, PYCARD, NXN, ATF3, IGLL1, H2BC5, TUBB6, CLIP2, HSPH1, NID2, SQSTM1, MICAL1, CXCL5, DPP4, MX1, MYRF, PHLDA2, CCN2, MAPKBP1,
UBE2L6, TGFA, CAPN3, GBA1LP, CDR2L, CLDN3, SFRP4, PEG10, ALDH3B1, S100P, ARHGEF18, TUBA4A, STXBP2, THBS1, PRG2, CYB5R1, DPEP1, PPP1R15A, TNFRSF12A, NPEPL1, ADAMTS1, KRT7, CLCN7, GOLGA8A, CXCL2,
THBS2, RPS27L, PGAP6, DOHH, BAZ2B, MAP7D1, HDAC9, AEBP1, EPHA2, ATP13A1, SEMA3B, SPINT1, JPT2, RABEP2, NEAT1, APOD, SNCA, NEU1, PARP12, S100A12, SLC12A2, RAP1GAP2, KLK10, IFI27, TSLIG3A,
DGKZ, RANGAP1, MOK, MMP3, PROM1, TAP1, PDXDC1, BTG1, FBXW12, SAT1, NOTCH1, ZSWIM8, HIP1R, PLXNB2, ZNF721, RHOD, TIPARP, DAPK3, SLC4A2, ATP8B1, STC1, PAEP, COL9A2, FHL2, QPRT,
TPP1, DCT, USP3, RRAGC, GOLGA8H, PKD1P1, EIF6, SFXN3, CITED2, ZC3H12A, SYNE1, ZNF160, MAD1L1, VGLL4, ABCC1, SPATA20, VPS37B, UPP1, CYP24A1, SKIC2, CYFIP2, CDV3, NCF1C, AHNAK2, PERP,
GPR137B, ZNF91, LRPAP1, TCIRG1, COL16A1, IFRD1, GARS1, LBH, SLC7A5, TSPAN15, FOSL1, GRN, MITF, GNL2, CAMP, TM4SF1, SAFB2, S100A11, AMDHD2, AKAP9, TPCN1, NOP56, MICAL2, H1-2, THBS3,
TSC22D2, PRSS23, DDRGK1, SCGB2A2, AOC1, MYC, PRSS8, ERCC5, H2BC12, SIK1, DNAJC2, ATG101, PDCD4, CTPS1, TENT5C, CST6, POU2AF1, TNIP1, TNFSF13, CALB1, GJA1, ADCY9

Gene set: REV3L
REV3-like, polymerase (DNA directed), zeta, catalytic subunit.  (NCBI Entrez Gene Database, 5980)
Link: https://ncbi.nlm.nih.gov/gene/5980
